Set: BRD-A25416824_NRB 03823_VCAP_6.0_h_10.0_um
Species: Homo sapiens
Database: Harmonizome dataset LINCS L1000 CMAP Signatures of Differentially Expressed Genes for Small Molecules
Set type: small molecule perturbation
Association: gene-small molecule associations by differential expression of gene following small molecule perturbation
Measurement: gene expression by L1000 assay

Increased expression (58):
- HMOX1 (heme oxygenase 1)
- IGFBP6 (insulin like growth factor binding protein 6)
- FOXO3 (forkhead box O3)
- TBX3 (T-box transcription factor 3)
- MCL1 (MCL1 apoptosis regulator, BCL2 family member)
- SORD (sorbitol dehydrogenase)
- SESN1 (sestrin 1)
- IL6ST (interleukin 6 cytokine family signal transducer)
- ABHD4 (abhydrolase domain containing 4, N-acyl phospholipase B)
- CD47 (CD47 molecule)
- SERPINA3 (serpin family A member 3)
- MAPKAPK2 (MAPK activated protein kinase 2)
- TSPAN13 (tetraspanin 13)
- ANXA3 (annexin A3)
- SLC30A1 (solute carrier family 30 member 1)
- FXYD3 (FXYD domain containing ion transport regulator 3)
- B4GALT1 (beta-1,4-galactosyltransferase 1)
- HOXC6 (homeobox C6)
- MPZL1 (myelin protein zero like 1)
- EDEM1 (ER degradation enhancing alpha-mannosidase like protein 1)
- CALD1 (caldesmon 1)
- GLRX (glutaredoxin)
- MAB21L1 (mab-21 like 1)
- IRS2 (insulin receptor substrate 2)
- ZBTB16 (zinc finger and BTB domain containing 16)
- DNAJB1 (DnaJ heat shock protein family (Hsp40) member B1)
- BTG3 (BTG anti-proliferation factor 3)
- KRT19 (keratin 19)
- GABRP (gamma-aminobutyric acid type A receptor subunit pi)
- CTSB (cathepsin B)
- ANK3 (ankyrin 3)
- KIF14 (kinesin family member 14)
- INPP1 (inositol polyphosphate-1-phosphatase)
- CTTN (cortactin)
- YTHDF1 (YTH N6-methyladenosine RNA binding protein F1)
- IFI27 (interferon alpha inducible protein 27)
- 1060P11.3
- NKX3-1 (NK3 homeobox 1)
- SYBU (syntabulin)
- IGF1R (insulin like growth factor 1 receptor)
- PALLD (palladin, cytoskeletal associated protein)
- NFKBIA (NFKB inhibitor alpha)
- TSKU (tsukushi, small leucine rich proteoglycan)
- DLG5 (discs large MAGUK scaffold protein 5)
- ZBTB20 (zinc finger and BTB domain containing 20)
- BIK (BCL2 interacting killer)
- SPDEF (SAM pointed domain containing ETS transcription factor)
- CFB (complement factor B)
- MAPK6 (mitogen-activated protein kinase 6)
- FKBP5 (FKBP prolyl isomerase 5)
- C1S (complement C1s)
- CSRP2 (cysteine and glycine rich protein 2)
- LGMN (legumain)
- SLC5A6 (solute carrier family 5 member 6)
- TCN1 (transcobalamin 1)
- TIPARP (TCDD inducible poly(ADP-ribose) polymerase)
- CFI (complement factor I)
- CSK (C-terminal Src kinase)

Decreased expression (28):
- PTGER4 (prostaglandin E receptor 4)
- COL5A1 (collagen type V alpha 1 chain)
- NCAM1 (neural cell adhesion molecule 1)
- NR2F1 (nuclear receptor subfamily 2 group F member 1)
- NR4A2 (nuclear receptor subfamily 4 group A member 2)
- TSPAN12 (tetraspanin 12)
- GATM (glycine amidinotransferase)
- TMEM97 (transmembrane protein 97)
- KCNJ16 (potassium inwardly rectifying channel subfamily J member 16)
- PPT1 (palmitoyl-protein thioesterase 1)
- ADGRL2 (adhesion G protein-coupled receptor L2)
- IGFBP3 (insulin like growth factor binding protein 3)
- CX3CR1 (C-X3-C motif chemokine receptor 1)
- MYC (MYC proto-oncogene, bHLH transcription factor)
- PPP1R3C (protein phosphatase 1 regulatory subunit 3C)
- MGP (matrix Gla protein)
- TRIB1 (tribbles pseudokinase 1)
- INSIG1 (insulin induced gene 1)
- AKR1B10 (aldo-keto reductase family 1 member B10)
- NPIPB3 (nuclear pore complex interacting protein family member B3)
- HOPX (HOP homeobox)
- GATA6 (GATA binding protein 6)
- ENC1 (ectodermal-neural cortex 1)
- LAMP5 (lysosome associated membrane protein 5)
- COL1A2 (collagen type I alpha 2 chain)
- LAMA4 (laminin subunit alpha 4)
- IGFBP5 (insulin like growth factor binding protein 5)
- CCDC85B (coiled-coil domain containing 85B)
